Organism: Mus musculus (genes given as human orthologs)
Source: Harmonizome dataset RummaGEO Gene Perturbation Signatures
Set type: gene perturbation
Association: gene-gene perturbation associations by differential expression of genes across RNA-seq samples from NCBI GEO
Measurement: gene expression by RNA-seq

Increased expression (59):
- ACHE (acetylcholinesterase (Yt blood group))
- ACOT7 (acyl-CoA thioesterase 7)
- ACSL6 (acyl-CoA synthetase long chain family member 6)
- AMFR (autocrine motility factor receptor)
- ANKRD54 (ankyrin repeat domain 54)
- ARHGAP44 (Rho GTPase activating protein 44)
- ARL8A (ARF like GTPase 8A)
- ATCAY (ATCAY kinesin light chain interacting caytaxin)
- ATP6V0B (ATPase H+ transporting V0 subunit b)
- C19orf25 (chromosome 19 open reading frame 25)
- CCDC184 (coiled-coil domain containing 184)
- CD300A (CD300a molecule)
- CKB (creatine kinase B)
- CLTB (clathrin light chain B)
- COA5 (cytochrome c oxidase assembly factor 5)
- CPNE1 (copine 1)
- CX3CL1 (C-X3-C motif chemokine ligand 1)
- DLX2 (distal-less homeobox 2)
- ELMO1 (engulfment and cell motility 1)
- ENO2 (enolase 2)
- ENTREP1 (endosomal transmembrane epsin interactor 1)
- FAM219A (family with sequence similarity 219 member A)
- GABBR1 (gamma-aminobutyric acid type B receptor subunit 1)
- GALNT2 (polypeptide N-acetylgalactosaminyltransferase 2)
- GLDN (gliomedin)
- GNS (glucosamine (N-acetyl)-6-sulfatase)
- GPR137C (G protein-coupled receptor 137C)
- GPR31 (G protein-coupled receptor 31)
- HABP4 (hyaluronan binding protein 4)
- HCFC1R1 (host cell factor C1 regulator 1)
- HMGXB3 (HMG-box containing 3)
- IL2RB (interleukin 2 receptor subunit beta)
- LYNX1 (Ly6/neurotoxin 1)
- MBD3 (methyl-CpG binding domain protein 3)
- MLF2 (myeloid leukemia factor 2)
- MOB3A (MOB kinase activator 3A)
- MRO (maestro)
- MRS2 (magnesium transporter MRS2)
- MSI1 (musashi RNA binding protein 1)
- MYPOP (Myb related transcription factor, partner of profilin)
- PI4K2A (phosphatidylinositol 4-kinase type 2 alpha)
- PTPN5 (protein tyrosine phosphatase non-receptor type 5)
- RNF44 (ring finger protein 44)
- RRP7A (ribosomal RNA processing 7 homolog A)
- SCRT1 (scratch family transcriptional repressor 1)
- SGTB (small glutamine rich tetratricopeptide repeat co-chaperone beta)
- SIAH3 (siah E3 ubiquitin protein ligase family member 3)
- SLC17A8 (solute carrier family 17 member 8)
- SLC25A43 (solute carrier family 25 member 43)
- SLC45A4 (solute carrier family 45 member 4)
- SNRK (SNF related kinase)
- SOAT1 (sterol O-acyltransferase 1)
- SPHK2 (sphingosine kinase 2)
- SQLE (squalene epoxidase)
- SYT6 (synaptotagmin 6)
- TP53I11 (tumor protein p53 inducible protein 11)
- WDFY1 (WD repeat and FYVE domain containing 1)
- WDR1 (WD repeat domain 1)
- ZGLP1 (zinc finger GATA like protein 1)

Decreased expression (149):
- MYC (MYC proto-oncogene, bHLH transcription factor)
- MUC16 (mucin 16, cell surface associated)
- RSBN1L (round spermatid basic protein 1 like)
- SUCO (SUN domain containing ossification factor)
- ESRP1 (epithelial splicing regulatory protein 1)
- PITX1 (paired like homeodomain 1)
- DDX3X (DEAD-box helicase 3 X-linked)
- AGR2 (anterior gradient 2, protein disulphide isomerase family member)
- PLOD2 (procollagen-lysine,2-oxoglutarate 5-dioxygenase 2)
- CCN1 (cellular communication network factor 1)
- EIF2S2 (eukaryotic translation initiation factor 2 subunit beta)
- CYP2F1 (cytochrome P450 family 2 subfamily F member 1)
- SNRPD3 (small nuclear ribonucleoprotein D3 polypeptide)
- AQP1 (aquaporin 1 (Colton blood group))
- DHRS9 (dehydrogenase/reductase 9)
- H3C1 (H3 clustered histone 1)
- TDO2 (tryptophan 2,3-dioxygenase)
- SEC63 (SEC63 protein translocation regulator)
- CETN3 (centrin 3)
- ASGR2 (asialoglycoprotein receptor 2)
- NUCLEOLIN (nucleolin multifunctional protein)
- HOXC13 (homeobox C13)
- USP1 (ubiquitin specific peptidase 1)
- REXO2 (RNA exonuclease 2)
- HOXC6 (homeobox C6)
- TGIF1 (TGFB induced factor homeobox 1)
- FAM3C (FAM3 metabolism regulating signaling molecule C)
- ANTXR2 (ANTXR cell adhesion molecule 2)
- CRYBB2 (crystallin beta B2)
- ALDH1A3 (aldehyde dehydrogenase 1 family member A3)
- FFAR4 (free fatty acid receptor 4)
- NUFIP2 (nuclear FMR1 interacting protein 2)
- ARL14 (ARF like GTPase 14)
- ADORA2B (adenosine A2b receptor)
- LYSMD3 (LysM domain containing 3)
- PLA2G12B (phospholipase A2 group XIIB)
- AHNAK (AHNAK nucleoprotein)
- CAPN7 (calpain 7)
- ENY2 (ENY2 transcription and export complex 2 subunit)
- SERPINC1 (serpin family C member 1)
- HOXA10 (homeobox A10)
- S100A6 (S100 calcium binding protein A6)
- ELF3 (E74 like ETS transcription factor 3)
- ZNF35 (zinc finger protein 35)
- PPWD1 (peptidylprolyl isomerase domain and WD repeat containing 1)
- FAM50A (family with sequence similarity 50 member A)
- PAF1 (PAF1 component of Paf1/RNA polymerase II complex)
- NPM1 (nucleophosmin 1)
- RAP2C (RAP2C, member of RAS oncogene family)
- KRT19 (keratin 19)
- SYNCRIP (synaptotagmin binding cytoplasmic RNA interacting protein)
- HSD17B6 (hydroxysteroid 17-beta dehydrogenase 6)
- KRT6B (keratin 6B)
- TPBG (trophoblast glycoprotein)
- KRT17 (keratin 17)
- GADD45A (growth arrest and DNA damage inducible alpha)
- SERPINB5 (serpin family B member 5)
- HAAO (3-hydroxyanthranilate 3,4-dioxygenase)
- HOXA3 (homeobox A3)
- SCP2 (sterol carrier protein 2)
- DKK1 (dickkopf Wnt signaling pathway inhibitor 1)
- KRT7 (keratin 7)
- ZNF800 (zinc finger protein 800)
- FOXA2 (forkhead box A2)
- NCK1 (NCK adaptor protein 1)
- KIF23 (kinesin family member 23)
- LGR4 (leucine rich repeat containing G protein-coupled receptor 4)
- JAG1 (jagged canonical Notch ligand 1)
- KRT14 (keratin 14)
- PSMC4 (proteasome 26S subunit, ATPase 4)
- HOXB5 (homeobox B5)
- ADH4 (alcohol dehydrogenase 4 (class II), pi polypeptide)
- EPHA2 (EPH receptor A2)
- HOXB6 (homeobox B6)
- TMEM168 (transmembrane protein 168)
- MIOS (meiosis regulator for oocyte development)
- ZNF281 (zinc finger protein 281)
- IL13RA1 (interleukin 13 receptor subunit alpha 1)
- ACADS (acyl-CoA dehydrogenase short chain)
- ANKLE2 (ankyrin repeat and LEM domain containing 2)
- KRT18 (keratin 18)
- CDC50B (cell division cycle 50 P4-ATPase accessory subunit B)
- HOXB8 (homeobox B8)
- APOH (apolipoprotein H)
- ALOX5 (arachidonate 5-lipoxygenase)
- CENPF (centromere protein F)
- SLTM (SAFB like transcription modulator)
- MRPL42 (mitochondrial ribosomal protein L42)
- CLEC4F (C-type lectin domain family 4 member F)
- CD5L (CD5 molecule like)
- UROC1 (urocanate hydratase 1)
- CLDN4 (claudin 4)
- GJD3 (gap junction protein delta 3)
- ZRANB1 (zinc finger RANBP2-type containing 1)
- SF3B1 (splicing factor 3b subunit 1)
- DHX36 (DEAH-box helicase 36)
- ITGA6 (integrin subunit alpha 6)
- FIGN (fidgetin, microtubule severing factor)
- ITGB1 (integrin subunit beta 1)
- ADRB2 (adrenoceptor beta 2)
- ANXA1 (annexin A1)
- TP63 (tumor protein p63)
- SPIN4 (spindlin family member 4)
- ERCC6L (ERCC excision repair 6 like DNA helicase)
- MACC1 (MET transcriptional regulator MACC1)
- SMC4 (structural maintenance of chromosomes 4)
- RND3 (Rho family GTPase 3)
- C1GALT1C1 (C1GALT1 specific chaperone 1)
- APOB (apolipoprotein B)
- YOD1 (YOD1 deubiquitinase)
- MBL2 (mannose binding lectin 2)
- SERPINA7 (serpin family A member 7)
- HOXC11 (homeobox C11)
- DNAJC2 (DnaJ heat shock protein family (Hsp40) member C2)
- CD44 (CD44 molecule (IN blood group))
- PIH1D2 (PIH1 domain containing 2)
- SEPTIN14 (septin 14)
- SERBP1 (SERPINE1 mRNA binding protein 1)
- RBM12 (RNA binding motif protein 12)
- RACK1 (receptor for activated C kinase 1)
- TAF15 (TATA-box binding protein associated factor 15)
- ARF6 (ARF GTPase 6)
- MARCKSL1 (MARCKS like 1)
- SLC10A1 (solute carrier family 10 member 1)
- CEBPB (CCAAT enhancer binding protein beta)
- CES3 (carboxylesterase 3)
- C8G (complement C8 gamma chain)
- NASP (nuclear autoantigenic sperm protein)
- SEMA3A (semaphorin 3A)
- CPN2 (carboxypeptidase N subunit 2)
- SERPINE1 (serpin family E member 1)
- RPL7 (ribosomal protein L7)
- F10 (coagulation factor X)
- KRT13 (keratin 13)
- HOXC8 (homeobox C8)
- MTDH (metadherin)
- TARDBP (TAR DNA binding protein)
- SNRPC (small nuclear ribonucleoprotein polypeptide C)
- C11orf91 (chromosome 11 open reading frame 91)
- HOXA2 (homeobox A2)
- TLL1 (tolloid like 1)
- TEAD4 (TEA domain transcription factor 4)
- AGXT (alanine--glyoxylate aminotransferase)
- ANGPTL8 (angiopoietin like 8)
- HCAR2 (hydroxycarboxylic acid receptor 2)
- PGLYRP2 (peptidoglycan recognition protein 2)
- UPF3B (UPF3B regulator of nonsense mediated mRNA decay)
- GYS2 (glycogen synthase 2)
- MRPL14 (mitochondrial ribosomal protein L14)

Set: GSE212893_2_v_3_gpr3_mouse
hippocampus wild type wt strain c57bl/6j age 10 weeks old sex female vs hippocampus ag ko astrocyte specific gpr30 strain c57bl/6j age 10 weeks old sex female (RummaGEO, )
Study: GSE212893
Link: https://rummageo.com/term-search?q=GSE212893
